# CPC005 A375 6H-articaine hydrochloride-10.0

Organism: Homo sapiens
Source: Enrichr library LINCS L1000 Chem Pert
Set type: genes differentially expressed after treatment with a drug or compound
Resource: https://clue.io/

Up-regulated or higher (43):
ALG12, JMJD7, CHAC1, IVD, ITPR1, TAFAZZIN, DKFZP434A062, CRYGB, NPM1, ITGA2B, SIGLEC8, DDX28, MACO1, KRT10, NRG1, BCL2, DOCK9, TBC1D1, PTPN21, AOX1, WASHC5, ZNF821, ADSL, MYO1F, PDE4A,
GNA11, YIPF1, LMX1B, PPP2R5D, ASB4, KLHL26, EYA2, NPM3, BTF3P11, GUF1, NFIB, ABR, IFNGR1, IFT74, HSPA1L, DNMT1, MTMR1, GMFB

Down-regulated or lower (29):
- ACRV1 (acrosomal vesicle protein 1)
- ARL3 (ARF like GTPase 3)
- BCL7A (BAF chromatin remodeling complex subunit BCL7A)
- BPESC1 (blepharophimosis, epicanthus inversus and ptosis candidate 1)
- CACNA1I (calcium voltage-gated channel subunit alpha1 I)
- CAPZB (capping actin protein of muscle Z-line subunit beta)
- CBLB (Cbl proto-oncogene B)
- CXCL13 (C-X-C motif chemokine ligand 13)
- DNAJC12 (DnaJ heat shock protein family (Hsp40) member C12)
- EPB41L1 (erythrocyte membrane protein band 4.1 like 1)
- FBXL6 (F-box and leucine rich repeat protein 6)
- GARRE1 (granule associated Rac and RHOG effector 1)
- GHITM (growth hormone inducible transmembrane protein)
- GUCY1B1 (guanylate cyclase 1 soluble subunit beta 1)
- HCN2 (hyperpolarization activated cyclic nucleotide gated potassium and sodium channel 2)
- HOXB8 (homeobox B8)
- HSD17B12 (hydroxysteroid 17-beta dehydrogenase 12)
- ICAM1 (intercellular adhesion molecule 1)
- KCNA6 (potassium voltage-gated channel subfamily A member 6)
- LOC644450
- MAMLD1 (mastermind like domain containing 1)
- NRSN2 (neurensin 2)
- NRTN (neurturin)
- NTRK2 (neurotrophic receptor tyrosine kinase 2)
- PPIB (peptidylprolyl isomerase B)
- PPID (peptidylprolyl isomerase D)
- ZSWIM1 (zinc finger SWIM-type containing 1)
- ZWINT (ZW10 interacting kinetochore protein)
- ZXDB (zinc finger X-linked duplicated B)
